Set: Bromobenzene-439 mg/kg in CMC-Rat-Kidney-3d
Species: Rattus norvegicus
Database: Enrichr library DrugMatrix
Set type: genes differentially expressed in rat or human cells and tissues after a compound
Resource: https://ntp.niehs.nih.gov/drugmatrix/

Up-regulated or higher (298):
Abcb6, Abcc1, Acadm, Acadvl, Acox1, Acsm2, Acta2, Acy1, Adora3, Agxt2, Ahcy, Aifm1, Ankrd13c, Anp32a, Anxa1, Arl1, Aspg, Asxl1, Atp1b1, Atp1b3, Atp2b1, Atp6v0e2, Banf1, Bckdhb, Bckdk,
Bkgd, Calb1, Calm3, Camk2n1, Capn15, Cblb, Cbs, Ccn2, Ccnl1, Cd63, Cdc42, Cdk11bl1, Cdkn1a, Ces1c, Chchd3, Chd1l, Chd4, Chka, Chkb, Chst10, Clcn1, Cldn3, Clk4, Col4a1, Cox7b,
Cpd, Cpeb4, Cpt1a, Crem, Cryab, Crym, Csde1, Ctbp1, Ctsc, Ctsd, Cxcl10, Dab2ip, Dao, Dapk1, Dazap1, Decr1, Defb1, Depp1, Dlc1, Dnajb9, Dpp4, Dpys, Eci3, Ednrb, Eif4e,
Eif5, Eif5b-ps1, Emc3, Eps8, Ethe1, Etnk1, Faap24, Fads1, Fat1, Fbxw11, Fkbp5, Fmo3, Fth1, Furin, G6pc1, Gadd45a, Gatm, Gc, Gda, Gfm1, Ghdc, Gldc, Glod5, Glul, Glyr1,
Gnai3, Gnb1, Gpr21, Grem1, H1f0, Hadh, Hand1, Herpud1, Hexa, Hipk1, HIST1H4B, Hk1, Hmga2, Hnmt, Hnrnpa1, Hnrnpf, Hopx, Hpn, Hrg, Hsd11b2, Hspa5, Inhbe, Ipmk, Irf2bpl, Itprid2,
Ivns1abp, Kdelr2, Khk, Kifc1, Klf9, Klk1b3, Kmo, Lamp1, Ldha, Ldhal1, Ldhb, Litaf, LOC103690178, LOC682217, Lrp2, Lrpap1, Lrrfip1, Luc7l2, Maf, Mapt, Mccc1, Mdh1, Mgat3, Mgll, Mgp,
Mgst1, Minpp1, Mllt6, Mmp2, Mpp1, Mrpl52, Mtarc2, Myh9, Myo9b, Nat8f3, Ndel1, Ndrg1, Ndufv2, Nedd4l, Nfe2l2, Ninj1, Nit2, Nlgn2, Npm1, Nptxr, Osgin1, Pabir1, Pacsin2, Pcca, Pccb,
Pck1, Pdia3, Pdk2, Pebp1, Pecr, Per1, Pgap6, Pgk1, Phb2, Pitrm1, Plat, Plec, Plpp2, Plpp3, Pnpla2, Pnrc1, Popdc2, Ppcs, Ppm1b, Ppp1cb, Ppp2cb, Ppp2r1b, Ptpn11, Ptprj, Puf60,
Rab17, Rab29, Rapgef5, Rbbp7, Rbis, Rbm39, Rdh16, Ren, Resf1, Retsat, Rhoa, Rida, Rin2, Rnf10, Rnf5, Rpl10a, Rpl12, Rpl23, Rpl32, Rpl6, Rps11, Rps17, Rps3a, Rps6, Rrp1,
RT1-Da, RT1-DMb, Sat2, Scn4a, Sdcbp, Sdhd, Selenop, Serp1, Serpini2, Slc17a5, Slc20a1, Slc22a2, Slc25a10, Slc25a30, Slc25a33, Slc37a4, Slc38a2, Slc39a8, Slc3a1, Slc44a4, Slc4a2, Slc4a4, Slc6a8, Snrpel1, Snw1,
Snx3, Snx5, Son, Spp1, Spsb1, Sptbn1, Srrm2, Srsf11, Srsf5, Stat3, Stmn1, Sult1c2a, Tacr1, Tcp1, Tff3, Tfrc, Tgm2, Thnsl2, Tmem252, Tmlhe, Tnfrsf12a, Tns1, Tob2, Tor1aip1, Tpcn1,
Tpm4, Tpp1, Trak1, Tsc22d1, Tsc22d3, Tsc22d4, Txnip, Ube2b, Ubr4, Ugdh, Upb1, Uso1, Usp2, Uty, Vmp1, Vps51, Wnk1, Xpo1, Xylb, Ybx1, Ywhah, Zfp354a, Zfp638

Down-regulated or lower (302):
Ndufa3, Msrb1, Eif3g, Cdc50a, Atp6v0b, Parp16, Atrnl1, Ptpa, Btbd1, Ctsl, Nherf1, Rpl10, Mrpl17, Clp1, Cisd1, Tubb4b, Kank1, Wapl, Pitpnb, Grhpr, Atp5mc1, Akr7a3, Comt, Urod, Calml4,
Gbe1, Nme3, Ncbp1, Gucy1b2, Galnt11, Commd9, Cxcl12, Itm2c, Apcs, Hbs1l, Gabarap, Gsta2, Vdac3, Hao2, Tnc, RGD1564906, Mrpl15, Asgr2, Dusp3, Churc1, Igfbp5, Babam1, Acadl, Gstt3, Bend5,
Mrps24, Hnrnpk, Wdr13, Dpp7, Tsen34, Oxnad1, Derl1, Btbd2, Inmt, Pxylp1, Nme2, Nomo1, Acss2, Lgals8, Cox5a, Alas2, Prelid1, Cmpk1, Micos10, Ndufb8, Cdipt, Hnrnpm, Snx6, Tagln2, Pfdn5,
C1h11orf58, Rbpms2, Pnrc2, Kmt2b, Ccni, Septin4, Ccdc126, Echdc2, Fzd5, Map4k3, Ugp2, Ckap5, Btf3, Enpep, Atp5mc2, Eef1b2, Mrpl18, Nudt7, Tmed7, Oxsr1, Naxe, Rack1, Mrpl28, G0s2, Cib1,
Prdx2, Sdhb, Irak1, Palm2akap2, Vkorc1, Dcxr, Anapc5, Sub1, Tmed10, Gtf2h5, Chordc1, Spcs3, Thada, S100a4, Atp5mf, Kiaa1191, Cnpy3, Epcam, Prph, Acaa2, Gpx3, Guk1, Ibsp, Ehd1, Nek7,
Dmac1, Chpt1, Anapc4, Akr1b1, Bdh2, Npc2, Atp5pb, Cggbp1, Prdx1, Tgoln2, Atp6v1c1, Ybx3, Ddx54, Rnpep, Nudt4, Tst, Tmem205, Sparc, Slc25a3, Sert1, Plekhb2, Cotl1, Ndufb11, Sostdc1, Macrod1,
Snrnp27, Plod2, Rps20, Ctsf, Arid2, Pyroxd2, Bzw1, Timm8a1, Crocc, Scoc, Apoe, Mif, Src, Sephs2, Nr0b2, Tmed9, Fos, Slc22a18, Uqcrh, Pkig, Rpl39, Plac8, Tspan3, Psme1, Il33,
Ndufaf8, Spp2, Tnfaip1, Haao, Mat2b, Uap1l1, C1qbp, Kgd4, Hsbp1, Ostf1, Cltrn, Zfp36l1, Cndp1, Atp5f1c, Tmem176a, Glyatl2, Gstm1, Gsta3, Ppp1r1a, Lyplal1, Ndufb7, Pcolce, Coprs, Clcnka, Nit1, Ggh,
Degs1, Med1, Akr1a1, Ptcd3, Cxxc5, Tmem50a, Col4a5, Sod1, Sar1b, Aspa, Atp5po, Rps15, Tceal9, Pts, Mdh2, Eif4g2, Rps8, Mbd3, Kti12, Smad5, Lhpp, Fbxo9, Txn1, Nedd4, Id3,
Slc22a1, Cyb5a, Stmp1, Cmbl, Pex5, Ccz1, G3bp2, Psph, Elp2, Nnt, Pacc1, Cfl1, Cox14, Tomm22, Adss2, Tnip1, Pcbp1, Ndufs2, Folr1, Klhdc8a, Stard10, Cdo1, Cisd3, Thap3, Cx3cl1,
Ndufs7, Pah, Ltn1, Bsg, Gp2, Kcna2, Atp6v1a, Scnm1, Ltap1, Auh, Bri3, Gclc, Mrps33, Maf1, Necap1, Hspa8, Ctsh, Dis3l, Pgam1, Itpa, Jade1, Psmc2, Dync1i2, Grn, Gstp1,
Dcn, Echdc1, Gspt1, Araf, Samm50, Sumo3, Pdcd6ip, Arl2bp, Use1, RGD1561181, Pllp, C13h1orf116, Iah1, Ndufa5, Kdelr1, Abhd17c, Lyz2, Ca3, Cycs, Trappc2, Prodh2, Psmb2, C7h8orf82, LOC100910973, Fbp1,
Dusp7
